Cefotaxime-1000 mg/kg in Saline-Rat-Kidney-5d
Rattus norvegicus, Enrichr library DrugMatrix

Set type: genes differentially expressed in rat or human cells and tissues after a compound
Resource: https://ntp.niehs.nih.gov/drugmatrix/

Up-regulated or higher (314):
Acadl Acadm Acads Acsm2 Adi1 Ahcy Akr1b1 Akr1b15 Akr7a3 Ammecr1l Ankrd13c Anxa1 Apoo Araf Arl6ip5 As3mt Atf3 Atp5f1c Atp5f1d Atp5mc2 Atp5mf Atp5pb Atp5po Atp6v1f Bola3
Brk1 Btbd1 Btf3 Btg2 C18h18orf32 C5h1orf210 Calb1 Calm2 Ccl2 Ccni Cct2 Cdc50a Cdo1 Cebpd Cfl1 Chchd3 Chpt1 Ciao2a Cltrn Cmbl Cnn3 Col4a5 Cope Cox5a Cox7b
Cpeb4 Crem Cs Csrp1 Cstb Ctla2a Cubn Cxcl10 Cxcl11 Dcn Dcxr Ddc Defb1 Depp1 Dlat Dlc1 Dnaaf9 Dnaja2 Dstn Dus1l Dusp11 Dusp5 Ei24 Eif2s2 Eif4a1
Eln Emc3 Enpep Ephx2 Etnk1 Ewsr1 F3 Fam120a Fam20c Fbp1 Fermt2 Fmc1 Fndc3a Fos Gabarap Gadd45a Galnt11 Gclc Gclm Gem Gk Gldc Glyatl2 Gmfg Gnmt
Gnpnat1 Gpx3 Grhpr Gsr Gstm1 Gsta3 Gstp1 H1f0 Hdip1 Herpud1 Hif1a Hmgb1 Hnrnpk Hnrnpm Hp Hsd17b10 Hspe1 Hypk Ier2 Ifngr1 Ifrd1 Igfbp5 Ipmk Irak1 Irak2 Irf2bpl
Jun Junb Kat2b Kcna2 Kdelr2 Kgd4 Khdc4 Kiaa1191 Klk1b3 Lactb2 Lamtor2 Lgalsl Lmcd1 LOC103690178 LOC494529 LOC690109 Lrp2 Ltap1 Luc7l2 Lypla1 Lyz2 Marchf6 Mcrip2 Mdh2 Memo1
Mgp Mgst1 Mpc1 Mrpl17 Mrpl53 Mrps23 Msrb1 Myh9 Ncbp1 Ndel1 Ndfip1 Ndrg1 Ndufa3 Ndufb8 Ndufs2 Ndufs6 Nek7 Nfe2l2 Nherf1 Nifk Nit2 Nme2 Nptn Nubp1 Nudt4
Os9 Pacc1 Pacsin2 Pah Pcbp1 Pck1 Pdcd2 Pdcd6 Pdcd6ip Pdk2 Pef1 Per1 Pfdn5 Pgcka1 Pgm2 Picalm Pitrm1 Plpbp Pnrc1 Pold4 Polr2g Pop5 Popdc2 Ppfibp1 Ppif
Prdx1 Prdx2 Psma2 Psme1 Psph Ptcd3 Pts Rab5if Ran Rap1gap Rbbp7 Rbis Resf1 Retreg1 Rfk RGD1561181 RGD1564906 RGD1565157 Rhoc Rida Rin2 Ripk4 Rnf130 Rpl10 Rpl13a
Rpl29 Rpl32 Rpl35a Rpl39 Rpl6 Rps10 Rps17 Rps20 Rps5 Rps7-ps20 Rps8 Rpsa Rsl1d1 Rsrc2 S100a16 S100a4 S100a9 Selenof Selenoh Selenow Sephs2 Serf2 Shmt2 Sik1 Slc22a12
Slc25a25 Slc30a9 Smndc1 Smtnl2 Snx5 Spag9 Spcs3 Spp1 Srsf5 Stmp1 Stradb Stt3b Sub1 Sult1c2a Tacr1 Tagln Tbc1d14 Tceal8 Tceal9 Tfrc Tgif1 Tgm2 Tgoln2 Thap4 Timm10
Tm9sf2 Tmed2 Tmem11 Tmem205 Tmem223 Tmem252 Tomm20 Tpd52l1 Tpt1 Trak1 Tsc22d1 Tsku Tspan12 Tst Txndc12 Txnip Tyrobp Uba3 Ubl3 Ugp2 UGT1A6 Umod Upb1 Uqcrc2 Uqcrh
Usp14 Vegfa Vmp1 Vps29 Wbp2 Wdr1 Ywhae Zc3h15-ps3 Zfp354a Zfp36 Zfp36l1 Zfp36l2 Zfp638

Down-regulated or lower (286):
Abhd14b, Acaa2, Acta2, Adam15, Adora3, Adss2, Agxt2, Aifm1, Akr1a1, Alad, Alas2, Alcam, Anapc15, Anapc5, Anp32a, Apcs, Apoe, Asic3, Aspa, Atad1, Atp5mc1, Atp5mc3, Atp6ap2, Atp6v0e2, Baat,
Babam1, Banf1, Bckdhb, Bkgd, Bri3, Bsg, Bzw1, C13h1orf115, C13h1orf116, Calm3, Calml4, Camk2n1, Canx, Ccdc47, Cd74, Cdc42, Cdipt, Cert1, Ces1c, Chmp5, Churc1, Cideb, Cisd1, Cisd3, Cndp1,
Coa5, Commd8, Comt, Coprs, Copz1, Cotl1, Cox7a2l, Creg1, Cryz, Csad, Csde1, Ctdsp1, Ctsh, Cxxc5, Cyb5a, Cycs, Cyp2c11, Cyp2e1, Cyp4a8, Cyp51, Dab2ip, Dapk1, Ddx1, Ddx24, Ddx27,
Ddx6, Dgkg, Dhrs1, Diaph1, Dpp4, Dpp7, Dynll1, Eef1b2, Eif3h, Eif4e2, Eif4g2, Epcam, Eps8, Erp29, Espn, Etf1, Fahd1, Fbxo9, Fcf1, Fmo1, Fmo3, Fn3k, Folr1, Fst, Fth1,
Fxyd2, G0s2, G6pc1, G6pd, Gars1, Gc, Gdi2, Glb1, Glul, Gng13, Gnptg, Gpr21, Grpel1, Gss, Gsta2, Gstt3, Gucy1b2, Haao, Hao2, Hbs1l, Hexa, HIST1H4B, Hmga2, Hmgn1, Hnmt,
Hspa5, Iah1, Ibsp, Idh3g, Igfbp2, Inhbe, Inmt, Jade1, Katnbl1, Khk, Kifc1, Kmo, Lamp1, Lamp2, Lamtor4, Larp4b, Ldha, Ldhal1, Lgals3bp, Lhpp, LOC302085, Lrpap1, Lsm5, Lzts2, Macrod1,
Maf, Manbal, Mbd3, Med1, Mesd, Mgat3, Micos10, Mpp1, Mrfap1, Mrpl15, Mrpl28, Mrps12, Mrps24, Mrps5, Mtarc2, Napa, Nat8f3, Ndufa10l1, Ndufa5, Ndufaf8, Ndufb5, Ndufs7, Nedd8, Nit1, Nlgn2,
Nme1, Nme3, Nop53, Npm1, Nptxr, Nsun2, Nudt16l1, Oplah, Osgin1, Otud4, Palm2akap2, Pccb, Pdcd7, Pdzd11, Pecr, Perp, Pgam1, Pgap6, Pgk1, Pgrmc1, Pkig, Pklr, Pmm2, Podxl, Ppp2ca,
Prlr, Proc, Prodh2, Prph, Prps1, Prss8, Psma1, Psmb4, Psmb7, Psmd4, Psme2, Ptprj, Pttg1ip, Pyroxd2, Rab29, Rnpep, Rnps1, Rpl12, Rpl23, Rps11, Rps15, Rps19, Rraga, Rrp7a, RT1-Da,
Rtl8a, Sae1, Sars1, Scn4a, Sdhb, Sec11a, Septin4, Serp1, Sert1, Sf3b2, Sft2d2, Slc17a5, Slc22a2, Slc25a30, Slc27a2, Slc2a5, Slc3a1, Slc4a4, Slc6a18, Slco1a1, Slco1a8, Snx3, Sod1, Sparc, Spats2,
Spp2, Sptbn1, Src, Srrm2, St3gal6, Stat3, Stmn1, Dst, Sumo3, Taldo1, Tcea3, Tcp1, Tff3, Thap3, Timm17a, Tln2, Tm9sf1, Tmlhe, Tns1, Top1, Tpm4, Tprg1l, Trappc1, Trim28, Trnt1,
Tsc22d4, Tubb4b, Txn1, Ubl4a, Unc50, Usp5, Wdfy1, Wdr83os, Wfdc2, Ybx3, Zfand6
